# A549 AMISULPRIDE 10UM 24H

Organism: Homo sapiens
Source: Enrichr library Sciplex Drug Perturbation Signatures 2025
Set type: genes differentially expressed after treatment with a drug or compound
Resource: https://jaspar.elixir.no/

Up-regulated or higher (499):
AAK1, ABHD12, ABL1, ABTB3, ACACA, ACSF2, ACTG1, ACTN1, ACTN4, ACTR2, ADD2, AFG2A, AGO2, AHNAK, AHNAK2, AK8, AKAP13, AKR1B10, AKR1C1, AKR1C2, ALCAM, ALDH1A1, ALDH3A1, ANKLE2, ANKRD11,
ANKRD17, ANKRD50, ANXA2, AOPEP, AP1G1, AP2B1, AP2S1, ARB2A, ARFGEF2, ARHGAP11B, ARHGAP32, ARIH1, ARL6IP5, ARNT2, ASAP1, ASCC1, ATAD5, ATG16L1, ATP13A1, ATP5F1B, ATXN10, ATXN2, AUP1, BASP1, BAZ1A,
BAZ2B, BCAR3, BCAS1, BCL11B, BFAR, C1QBP, CADM2, CALM1, CAPN2, CAPNS1, CAPZB, CAVIN1, CBX1, CBX3, CCDC18, CCT3, CD320, CD81, CDC27, CDC42SE2, CDK5RAP2, CDK6, CEBPZOS, CELF1, CELSR1,
CENPE, CENPF, CENPP, CEP112, CERS6, CFDP1, CHD3, CLEC16A, CLIP1, CMSS1, CNBP, CNIH1, COA1, COX6B1, COX6C, CPSF6, CRYBG3, CSNK2A2, CSPP1, CTBP2, CTCF, CTNNA1, CTTN, CXXC1, CYFIP1,
DBNL, DCAF10, DCAF6, DCAF7, DCP1A, DCUN1D1, DDX18, DDX3X, DDX52, DENND1A, DENND4C, DENND5B, DHCR7, DHDDS, DLG5, DNAJB14, DNM1, DOCK1, DSG2, DYNC1H1, DYNC1LI1, EEFSEC, EFNA5, EGFR, EIF2S2,
EIF3G, ELMO1, EMSY, ENOX2, ENSA, EP400, EPB41L5, ERGIC3, EVL, FA2H, FADS2, FAM13A, FANCD2, FARSB, FASN, FAU, FBXL4, FBXO11, FCHSD2, FKBP5, FLII, FLNA, FTH1, FTL, GAPDH,
GATA3, GCLM, GLG1, GNA12, GNAQ, GOLPH3, GPATCH2L, GPATCH4, GRB2, GSPT1, H2AX, H3-3B, HACD3, HADHA, HERC2, HERC4, HIBADH, HIF1A, HJURP, HNRNPC, HNRNPK, HNRNPLL, HNRNPU, HSP90AA1, HSP90B1,
HSPA4, HSPB1, HSPD1, HSPH1, HUWE1, IARS1, IBTK, IER3, IGF2BP1, IGFBP6, IGSF3, ILF3, IMMT, IPO4, ITCH, ITFG1, ITGB1, ITPR2, JAK1, JPT1, KATNBL1, KDM2A, KIF18B, KIF4A, KLHL29,
KPNA2, KRT18, KRT19, KRT8, KRT81, KRTAP11-1, LAMP1, LCOR, LIMCH1, LIN52, LMNB2, LNPEP, LONP2, LPIN1, LPP, LTN1, MAD1L1, MAP1B, MAP2K1, MAP3K13, MAP3K21, MAP4, MAP7, MAPKAP1, MARCHF7,
MAST4, MAVS, MBTPS2, MCM4, MDM4, MED14, MEF2A, MEIS2, MESD, MIMS1, MKI67, MLH1, MLLT10, MNAT1, MPHOSPH9, MPZL1, MRPL13, MRPL4, MRPS11, MRPS35, MRPS5, MRTFA, MTCL2, MTDH, MTHFD1,
MTHFD1L, MTPN, MTUS1, MYO19, MYO1B, MYO1E, MYOF, MZT2B, NAB1, NCAPD2, NCAPD3, NCOA3, NDE1, NDUFB6, NELFE, NIPBL, NLN, NONO, NPRL3, NR3C1, NRP2, NSUN2, NUCKS1, NUDCD1, NUFIP2,
NUP107, NUP62, NUP98, ORC3, OSBPL9, PA2G4, PACS1, PANK1, PARD3, PAWR, PCDH9, PDCD11, PDE4B, PDE7B, PDS5B, PDXDC1, PEPD, PEX14, PHB1, PHF12, PHF20, PHGDH, PI4KA, PIF1, PIGL,
PIGX, PITX1, PKM, PLA2G4A, PLD5, PLEKHA7, PLOD2, POLK, POLR1A, PPIB, PPM1B, PPP1R12A, PPP1R12C, PPP3CA, PPP4R3B, PPRC1, PRKAR1B, PRKAR2A, PRKD1, PRPF40A, PRPSAP2, PRR11, PRRC2B, PRRC2C, PRSS23,
PSMA2, PSMA5, PSMA7, PSMF1, PTCH1, PTMS, PTP4A2, PTPN14, PTPRM, PUM3, PUS7, PYGB, R3HDM2, RAB10, RAB11FIP1, RAB33B, RAB3D, RAD51B, RALA, RAN, RANBP17, RASSF3, RBM15, RBM47, RBMS2,
RBPMS, RCOR3, RERE, RIC8B, RND3, RNF121, RNF13, ROBO1, ROCK2, RORA, RPF2, RPL19, RPL27, RPL35, RPL4, RPLP1, RPN2, RPRD2, RPS15, RPS21, RPS24, RPS27A, RPS6, RRP7A, RSPRY1,
RTN3, RUSC2, S100A10, S100A4, SAMD4B, SBF2, SCAPER, SCFD2, SDC1, SEC62, SEPHS1, SEPTIN9, SERBP1, SERPINE1, SFPQ, SH3PXD2A, SH3PXD2B, SHCBP1, SHKBP1, SIK3, SLC25A3, SLC35F3, SLC35F6, SLC3A2, SLC4A7,
SLC7A5, SLIT3, SMAD3, SMARCA4, SMCHD1, SMURF1, SMYD4, SNF8, SNRPA, SNX5, SPECC1, SPPL3, SRC, SRGAP2B, SRP72, SRPK1, SRSF7, STAT5B, STIP1, STRBP, STX18, SUGP2, SYNE1, SYT13, TAF2,
TAF5L, TANGO6, TAOK1, TBC1D4, TBC1D9, TCERG1, TECPR1, TFDP1, TKT, TLN1, TMCC1, TMED10, TMEM156, TMEM59, TMPO, TMSB4X, TNPO3, TOM1L1, TOMM40, TOP2A, TPD52, TPI1, TPX2, TRAPPC9, TRIM37,
TRUB2, TSKU, TTLL10, TUBA1B, TUBA1C, TUT4, TXN2, TYW1, U2SURP, UBAP1, UBAP2, UBB, UBE2L3, UBE2O, UBL4A, UBR4, UBR5, UBTF, UQCC1, UQCRFS1, USP40, USP47, USP48, USP7, USP9X,
VAV2, VKORC1L1, VPS13C, WAPL, WDFY1, WDHD1, WIPF2, WWC1, WWOX, XPO1, XPO4, XRCC5, XRCC6, XRN2, YLPM1, YME1L1, YY1, ZKSCAN5, ZNF148, ZNF24, ZNF644, ZNF714, ZNRF3, ZSWIM5

Down-regulated or lower (499):
AATF, ABCC2, ABCC3, ABCC4, ABCF1, ABI1, ABI2, ABL2, ABLIM1, ABTB2, ACBD3, ACYP2, ADGRL2, AFF1, AK1, ALPK1, AMIGO2, ANK3, ANKH, ANKRD44, ANKS1A, ANXA4, AP3D1, APP, AQR,
ARHGAP26, ARHGAP5, ARHGEF12, ARHGEF28, ARID2, ARIH2, ARL15, ASCC3, ASH1L, ASPH, ATE1, ATG7, ATL3, ATOSA, ATP1B1, ATP1B3, ATP5F1A, ATP6V0A1, ATP8B1, ATRX, AUTS2, AVPI1, BAIAP2L1, BCAS3, BCL2L13,
BICD1, BICDL1, BICRAL, BIRC6, BLTP3A, BMPR1B, BOD1L1, BTBD10, C1RL, CACNA1D, CACNB2, CALU, CAMK2N1, CAPRIN2, CATSPERB, CCDC91, CCNI, CCNYL1, CCT4, CD151, CD46, CDC42BPA, CDCA2, CDKAL1, CDKL5,
CEACAM6, CEMIP2, CEP295, CFAP36, CHD1, CHRNA5, CHUK, CLASP2, CLIP2, CLU, CMIP, CNKSR3, CNNM1, CNNM2, CNOT10, CNPY2, CNTNAP3B, COBL, COG7, COL26A1, CP, CRADD, CRK, CSTPP1, CTNNBL1,
CTSD, CUL2, CUL3, CUL5, CUX1, CYB5B, CYP4F3, CYRIB, DCTN2, DDX46, DENND4A, DGKD, DHX32, DIAPH1, DIAPH2, DNAAF9, DNAH14, DNAJC1, DNAJC3, DNMT3A, DOCK5, DOCK9, DROSHA, DSCAML1, DUSP5,
DYM, DYRK1A, EBF1, EEIG1, EHBP1, EIF2AK2, EIF3E, EIF4G3, EIF5, EML4, ENAH, ENOSF1, EPC2, EPDR1, ERBIN, ERC1, ERGIC1, ERRFI1, ETV6, EVA1C, EXOC2, EXOC6B, EZR, FAF1, FAM114A1,
FARS2, FBXL17, FBXO16, FCGBP, FGD6, FHIT, FLVCR1, FMNL2, FNDC3B, FOCAD, FOXJ3, FOXP1, FRMD3, FTO, GCFC2, GEN1, GFPT1, GGA2, GLIS3, GMDS, GMPS, GNPTAB, GOLGA4, GOLM1, GOLM2,
GOLPH3L, GPATCH8, GPC6, GPCPD1, GPRC5A, GPX2, GRAMD1B, GRN, GSR, HAUS6, HDAC8, HDGFL3, HELZ, HIBCH, HNRNPUL1, HP1BP3, HSD17B14, HSPA5, HTATIP2, IGF1R, IGFBP4, IGSF1, IMMP2L, INPP4A, INTS7,
IQGAP1, ITGB4, ITGB5, ITM2C, JDP2, JMJD1C, KCNJ14, KDM3B, KDM5B, KDM5C, KIAA0319, KIFC3, KMT5B, KPNA6, KPNB1, LARGE1, LARP4B, LDHB, LGALS3BP, LGR4, LIMD1, LMTK2, LPCAT3, LPGAT1, LRBA,
LRCH3, LRMDA, LRP1B, LTBP1, MAGI2, MAML3, MAN1A2, MAP3K14, MAP3K9, MAP4K3, MBTD1, MBTPS1, MCPH1, MDM2, MEGF8, METTL16, MFF, MISP, MKLN1, MLEC, MMAB, MORF4L1, MORF4L2, MPG, MRPS34,
MSI2, MUC5AC, MUC5B, MYADM, MYO1D, N4BP2L2, NAA38, NBAS, NBDY, NBEAL1, NCEH1, NCKAP1, NCOA1, NCOA7, NDUFB2, NEB, NEDD4, NF1, NFAT5, NINL, NKAIN3, NOP58, NPAS2, NR4A1, NR4A2,
NR6A1, NRG1, NT5C2, NT5DC1, NUAK2, NUP88, OPHN1, P3H4, P4HB, PAPPA, PARG, PATJ, PBX1, PCBD2, PCCA, PCED1B, PCNX2, PDE10A, PDE7A, PDIA3, PDLIM5, PGRMC1, PHACTR2, PHC3, PHF21A,
PHLDB2, PIK3C2A, PIK3CB, PIKFYVE, PILRB, PIR, PITPNA, PLAUR, PLD3, PLEC, PLEKHH2, PLIN3, PNISR, POU2F1, PPP1R12B, PPP1R13B, PPP2R5C, PPP2R5E, PPP4R3A, PPP6R3, PRKCA, PRKCI, PRKCSH, PROC, PROS1,
PRPF3, PSAT1, PSD3, PSME4, PTCD3, PTGR1, PTPRK, PYGO1, QRICH1, RAB5A, RALGAPA1, RAP1GAP2, RAP1GDS1, RAPH1, RARB, RASEF, RBBP8, RBFOX3, RBM39, RBM6, RBMX, RCOR1, REEP3, REV3L, RHOF,
RICTOR, RIN2, RNF169, RNF213, RNF38, RPH3AL, RPL11, RPL13A, RPL14, RPL18, RPL27A, RPL7A, RPL8, RPLP2, RPS11, RPS16, RPS17, RPS19, RPS28, RPS5, RPS6KA3, RPS6KB1, RPSA, RRAS2, RRBP1,
RSBN1L, SAMD8, SCAF8, SEC31A, SENP5, SENP6, SERINC5, SERPINA2, SETBP1, SEZ6L2, SF3B1, SH3D19, SH3KBP1, SHANK2, SHLD1, SHTN1, SIMC1, SIPA1L3, SKIL, SKP1, SLA2, SLC12A2, SLC20A1, SLC20A2, SLC26A2,
SLC2A1, SLC38A10, SLC39A14, SLTM, SMARCAL1, SMC5, SMG1, SMIM14, SMYD3, SND1, SNRNP70, SNX29, SNX9, SPATS2, SPG11, SPIDR, SPINT2, SPRED2, SPTBN1, SQSTM1, SRP54, SSH2, ST6GAL2, STAG2, STAT3,
STAU2, SUMF1, SYNE2, SYT1, SYT17, TACC2, TATDN1, TBC1D8, TCAF1, TCF25, TCP11L1, TFPI, TGFBI, THRB, THSD4, THSD7A, TLK1, TM4SF1, TM4SF20, TM4SF4, TMBIM6, TMC5, TMEM117, TMEM263, TMOD3,
TMPRSS4, TMTC2, TNFRSF10B, TNFSF15, TNPO1, TNRC18, TNS3, TP53, TP53BP1, TPM4, TRERF1, TRIP12, TSEN2, TSPAN14, TTC19, TXNRD1, UBE2N, UBE2R2, UBE3A, UBTD2, UGDH, UNK, UPF3B, URI1, USP32,
USP34, USP42, VAPA, VDAC2, VPS54, VSIG10, VTA1, VWA8, WDR44, WIPF1, WNK1, WRN, YWHAQ, YWHAZ, ZBTB20, ZC3H14, ZFAND3, ZFAND6, ZMYM2, ZNF367, ZNF496, ZNF532, ZNF609, ZNF618
